# GSE153222 FatDiet 16Wks Mm Liver

Organism: Homo sapiens
Source: Enrichr library Diabetes Perturbations GEO 2022
Set type: genes differentially expressed in disease samples or models against controls
Resource: https://appyters.maayanlab.cloud/#/Gene_Expression_T2D_Signatures

Up-regulated or higher (182):
ABCC8 ACTG2 ACTN3 ADAMTS3 ADGRF1 AKAP3 ASB14 ATP6V0A4 AVPR1A BARX2 CACNG3 CADM4 CAMK4 CAPN11 CAV1 CCDC150 CDH9 CEL CEND1 CHD5 CHGA CHGB CHIC1 CHRM2 CLDN10
CLDN18 COL25A1 COLGALT2 CPA1 CPA2 CPB1 CPE CRHR2 CSPG5 CTRB1 CXCL13 CYP26A1 CYP26B1 CYP26C1 DCHS2 DGKB DLGAP3 DMBT1 DMRT2 DNAJC6 DOK7 DTNA ENHO ERP27 FAM50B
FGF13 FGF7 FMR1NB FNDC7 G6PC2 GAL3ST2 GCG GCOM1 GEMIN4 GJD2 GLP2R GNG4 GNG7 GPER1 GPR158 GRM8 HAMP HEPACAM2 HOXD4 HTRA4 IAPP IGFBP2 IGFLR1 IGSF21 IL12RB1
IRX1 ISL1 ISM2 JPH1 KCNH1 KCNH2 KCNJ11 KCNK16 KCNMA1 KCNN3 KCNRG KCTD4 KLHL38 LEFTY1 LTC4S LYPD6 MED12L MLF1 MMP7 MOXD1 MS4A2 MSLN MUC4 MYL7 MYRIP
NFASC NHLH2 NKX6-1 NOVA1 NUDT10 NUP62CL PBX4 PCDHGB7 PCSK2 PEG10 PIF1 PNLIP PNLIPRP2 POPDC3 PPEF1 PPY PRSS2 PTGDR PTPRN2 PTPRT R3HDML RAB3B RAET1E RANBP3L RASSF10
RESP18 RHD RLBP1 RNASE1 RNASE10 RSPH1 SAA1 SAA2 SCG2 SCG3 SCG5 SCGN SCNN1B SERPINE2 SERPINI2 SEZ6L SHISA8 SLC13A2 SLC24A1 SLC30A3 SLC38A5 SLC4A9 SLC5A5 SLCO2A1 SLITRK6
SMAD9 SNAP25 SOSTDC1 SOX12 SOX8 SPAG8 SPATA3 SPHKAP SPTBN5 SRGAP3 SST SSTR3 SV2C SYCN SYN2 SYT4 TM7SF2 TMED6 TMEFF2 TRIM15 TTC9B TTLL2 UCN3 UGT1A5 UPK1A
VAX2 VSNL1 VSTM2L VSTM5 WNK4 WNT9B ZPBP2

Down-regulated or lower (191):
CXCL10, MAB21L3, EFCAB9, PRF1, LRTM2, TLR9, CH25H, SHC2, CIDEC, CLEC4D, KRT23, SPRR1A, HSPA1A, S100A11, HK2, TUBB2B, LIMK1, MEP1A, CAMP, UBD, LYSMD2, MS4A14, ASPNAT, FABP3, RBM24,
CCR3, ADAMTSL3, ADGRV1, PATL2, POSTN, CD36, USP43, ARC, VLDLR, EDA2R, PLS1, RUFY4, PCDHB9, COL1A2, FAM78B, DUSP8, THEMIS, NECAB3, PVRIG, ITGAX, NECAB2, PACRG, HAO2, ZSCAN5B, ADIG,
TNC, CBR3, CLEC7A, CTLA4, DERL3, AURKC, CDH18, ABCD2, TPX2, GPR34, LY6D, KEL, CCL2, SYBU, GSTA1, CIDEA, FLNC, TM4SF20, GPC1, SHISA2, PLIN4, SP8, MOGAT1, CXCL5, SCNN1G,
SAMD5, FBF1, ANXA2, CORIN, LDB3, PTGS2, GAL3ST1, NOS2, CCR2, LPAR5, NRG1, CGREF1, CCDC89, KCNJ9, PF4, STARD6, MYB, OSBPL3, MPPED1, FUT7, ADAM8, SPIRE2, GRIN3B, TIMP1, GPX7,
CCDC80, CHST11, SLAMF8, ATF3, LGALS1, TMEM151A, DOC2B, KRT79, CCDC120, MS4A4A, APOA4, COL3A1, CDCA5, CD63, SACK1A, OTOP1, GZMK, AQP7, CCL7, NUPR1, CXCL2, MRGPRF, COL1A1, KBTBD11, PDCD1,
COX4I2, AREG, HR, GPRC5B, GPR141, A4GNT, FOSB, MAS1, CFD, SERPINE1, SPTLC3, STIL, CCL3, APLN, LENEP, PRRT2, GDF15, TMEM45B, ADORA2B, SERPINA7, TINAG, SH3BGR, TROAP, EGR2, EYA4,
VSIG8, PLA2G4F, UAP1L1, CCL4, S100G, PHLDA3, NXPH1, THRSP, SERPINB10, PSAT1, MMP13, SPINK1, FSD2, DUSP9, NTRK2, RSPH4A, MTHFD1L, CCL22, ITGAD, CCR1, KDELR3, LTF, CPXM1, TLR2, TMEM74B,
HCAR2, LY6K, GPNMB, TTC39A, SLC35F2, SMCP, LGALS3, SCN4B, MATK, SLC15A2, UCP3, TESPA1, SDCBP2, THBS1, GREB1, TCEAL8

Study: GSE153222
